# CPC006 RMGI 6H-BRD-K92317137-10.0

Organism: Homo sapiens
Source: Enrichr library LINCS L1000 Chem Pert
Set type: genes differentially expressed after treatment with a drug or compound
Resource: https://clue.io/

Up-regulated or higher (110):
ABCC6, ACO2, ADAM20, ADH5, ADRB2, AMDHD2, ANGPTL2, APBA1, APOO, APPBP2, AQP1, ARHGAP33, ARHGAP35, ARIH1, ASIC2, ASPA, ATF7IP, ATG4B, ATP11A, AURKA, BAIAP2, BAP1, BBX, BCR, BEX4,
BMP10, BSPRY, C11orf71, C1orf35, CACNA1I, CAPN10, CCDC59, CCND1, CD44, CDX1, CETN1, CFH, CLDN18, COQ8A, CORO1A, CPNE6, CSF3R, CST8, DCN, DDB2, DDX19A, DDX4, DERA, DHRS12, DICER1,
DMWD, DPM2, DUT, EDEM3, EDNRB, EHD2, EN1, EPOR, ERG, FAM149B1, FBXL12, FCGR2C, FN1, FNBP1, FOXG1, GCAT, GLRX3, GOLGB1, GRN, HADHA, HEMK1, HIGD1B, HLF, HLTF, HNF4G,
HSP90B1, HSPB1, HSPH1, IDH2, IGHM, LIPA, LMF2, MCM2, MIA2, MPC2, NOTCH1, NPHS1, NREP, PHGDH, POLE2, PPIL2, PRCP, PTK2B, RAB11FIP2, RHOV, RSRP1, SH3BP5, SLC14A2, SUB1, TLCD3A,
TMCO1, TRAPPC11, UBE3B, VIPAS39, ZNF586, ZNF783, ZNF862, ZNHIT6, ZSCAN12, ZYX

Down-regulated or lower (63):
- ACOT7 (acyl-CoA thioesterase 7)
- ADAM28 (ADAM metallopeptidase domain 28)
- ADGRE3 (adhesion G protein-coupled receptor E3)
- ADSL (adenylosuccinate lyase)
- ANKHD1 (ankyrin repeat and KH domain containing 1)
- ANKLE2 (ankyrin repeat and LEM domain containing 2)
- APOE (apolipoprotein E)
- ASPH (aspartate beta-hydroxylase)
- ATP6V0E1 (ATPase H+ transporting V0 subunit e1)
- ATXN10 (ataxin 10)
- BAD (BCL2 associated agonist of cell death)
- BCL6 (BCL6 transcription repressor)
- CALR (calreticulin)
- CCNK (cyclin K)
- CD164 (CD164 molecule)
- CDC6 (cell division cycle 6)
- CDK16 (cyclin dependent kinase 16)
- CHIC2 (cysteine rich hydrophobic domain 2)
- CNOT4 (CCR4-NOT transcription complex subunit 4)
- COPS8 (COP9 signalosome subunit 8)
- CRYBB1 (crystallin beta B1)
- CTTN (cortactin)
- CXCR5 (C-X-C motif chemokine receptor 5)
- DPF2 (double PHD fingers 2)
- EPS8 (EGFR pathway substrate 8, signaling adaptor)
- EYA2 (EYA transcriptional coactivator and phosphatase 2)
- FGF14 (fibroblast growth factor 14)
- FMO5 (flavin containing dimethylaniline monoxygenase 5)
- FRMPD1 (FERM and PDZ domain containing 1)
- GATA3 (GATA binding protein 3)
- GJB3 (gap junction protein beta 3)
- GUCA2B (guanylate cyclase activator 2B)
- H2AC6 (H2A clustered histone 6)
- HMBS (hydroxymethylbilane synthase)
- HNRNPC (heterogeneous nuclear ribonucleoprotein C)
- IARS2 (isoleucyl-tRNA synthetase 2, mitochondrial)
- IL17RB (interleukin 17 receptor B)
- IL1R1 (interleukin 1 receptor type 1)
- JMJD6 (jumonji domain containing 6, arginine demethylase and lysine hydroxylase)
- KCNK5 (potassium two pore domain channel subfamily K member 5)
- LAGE3 (L antigen family member 3)
- MCTP1 (multiple C2 and transmembrane domain containing 1)
- MVB12B (multivesicular body subunit 12B)
- NAV2 (neuron navigator 2)
- NCK2 (NCK adaptor protein 2)
- NPBWR2 (neuropeptides B and W receptor 2)
- NRF1 (nuclear respiratory factor 1)
- NUP188 (nucleoporin 188)
- OGFOD2 (2-oxoglutarate and iron dependent oxygenase domain containing 2)
- PIK3R3 (phosphoinositide-3-kinase regulatory subunit 3)
- PMP22 (peripheral myelin protein 22)
- PRKCI (protein kinase C iota)
- PRX (periaxin)
- RAB31 (RAB31, member RAS oncogene family)
- RAP1GAP (RAP1 GTPase activating protein)
- RREB1 (ras responsive element binding protein 1)
- SERPINA6 (serpin family A member 6)
- STAT5B (signal transducer and activator of transcription 5B)
- SYNRG (synergin gamma)
- TALDO1 (transaldolase 1)
- TANC2 (tetratricopeptide repeat, ankyrin repeat and coiled-coil containing 2)
- TRIB3 (tribbles pseudokinase 3)
- TXNRD1 (thioredoxin reductase 1)
